Organism: Mus musculus
Source: Enrichr library HDSigDB Mouse 2021
Set type: gene signatures collected for Huntington's disease research
Resource: https://www.hdinhd.org/

Genes (41):
- Abcd1 (ATP-binding cassette, sub-family D member 1)
- Ammecr1 (AMMECR nuclear protein 1)
- B4galt1 (UDP-Gal:betaGlcNAc beta 1,4- galactosyltransferase, polypeptide 1)
- Cmc4 (C-X9-C motif containing 4)
- Cox7b (cytochrome c oxidase subunit 7B)
- Dnajc15 (DnaJ heat shock protein family (Hsp40) member C15)
- Dock11 (dedicator of cytokinesis 11)
- Ehd2 (EH-domain containing 2)
- Gla (galactosidase, alpha)
- Gspt2 (G1 to S phase transition 2)
- Gypc (glycophorin C)
- Iah1 (isoamyl acetate-hydrolyzing esterase 1 homolog)
- Ids (iduronate 2-sulfatase)
- Inpp5f (inositol polyphosphate-5-phosphatase F)
- Itgb1bp1 (integrin beta 1 binding protein 1)
- L1cam (L1 cell adhesion molecule)
- Maged1 (MAGE family member D1)
- Magt1 (magnesium transporter 1)
- Med30 (mediator complex subunit 30)
- Meg3 (maternally expressed 3)
- Mtcp1 (mature T cell proliferation 1)
- Nap1l5 (nucleosome assembly protein 1-like 5)
- Ndufb11b (NADH:ubiquinone oxidoreductase subunit B11B)
- Otud5 (OTU domain containing 5)
- Oxct1 (3-oxoacid CoA transferase 1)
- Pag1 (phosphoprotein associated with glycosphingolipid microdomains 1)
- Phospho2 (phosphatase, orphan 2)
- Pir (pirin)
- Pja1 (praja ring finger ubiquitin ligase 1)
- Rtl8a (retrotransposon Gag like 8A)
- Rwdd2b (RWD domain containing 2B)
- Selenon (selenoprotein N)
- Spty2d1 (SPT2 chromatin protein domain containing 1)
- Tab3 (TGF-beta activated kinase 1/MAP3K7 binding protein 3)
- Thoc2l (THO complex subunit 2-like)
- Ttc32 (tetratricopeptide repeat domain 32)
- Tusc1 (tumor suppressor candidate 1)
- Txlng (taxilin gamma)
- Ubqln2 (ubiquilin 2)
- Wars2 (tryptophanyl tRNA synthetase 2 (mitochondrial))
- Wdr90 (WD repeat domain 90)

Gene set: Genes Down-Regulated In Expression In VUB01 Vs VUB03 MPCs GSE7177
Study: GSE7177
